CPC012 A375 6H-BRD-K73155123-10.0
Homo sapiens, Enrichr library LINCS L1000 Chem Pert

Set type: genes differentially expressed after treatment with a drug or compound
Resource: https://clue.io/

Up-regulated or higher (46):
ADH5, AP2S1, ARHGAP35, ARHGEF3, ATP2B3, BCLAF1, C2CD5, CCL25, CEP104, CRTC3, CRY2, DDX31, DGCR11, ERG, HEMK1, HLF, HSD17B11, IL27RA, MAP2K3, MNAT1, NABP1, NPEPL1, NR0B1, NR0B2, OGFRL1,
PHKB, PKLR, PLSCR2, PPP1R14B, PTK2B, REEP4, RPA1, RREB1, SLC29A1, SOX11, UBE2C, UBQLN2, UTP14A, WNT7A, WSB2, ZNF93, ZNHIT1, ZP2, ZRSR2, ZSCAN12, ZYX

Down-regulated or lower (12):
- AIMP2 (aminoacyl tRNA synthetase complex interacting multifunctional protein 2)
- ALDH9A1 (aldehyde dehydrogenase 9 family member A1)
- ARHGAP33 (Rho GTPase activating protein 33)
- CYP1A1 (cytochrome P450 family 1 subfamily A member 1)
- DAXX (death domain associated protein)
- GPRASP3 (G protein-coupled receptor associated sorting protein family member 3)
- HAX1 (HCLS1 associated protein X-1)
- HBB (hemoglobin subunit beta)
- OXCT1 (3-oxoacid CoA-transferase 1)
- PPID (peptidylprolyl isomerase D)
- RPN1 (ribophorin I)
- ZNF862 (zinc finger protein 862)
